Organism: Homo sapiens
Source: Harmonizome dataset LINCS L1000 CMAP CRISPR Knockout Consensus Signatures
Set type: gene perturbation
Association: gene-gene associations by differential expression of gene A following perturbation of gene B
Measurement: gene expression by L1000 assay

Increased expression (250):
AMDHD2, CXCL14, DACH1, GNAS, QPRT, ECM1, ADI1, IFIT1, MAP7, TXNDC9, ACKR3, PDGFRA, MFAP5, UCP2, ADAMTS1, RRAGC, KLK5, GRIA2, LRRN3, ZIC1, PBLD, DIPK1A, SCGB1D2, IFI6, ADAMTS5,
RPS4Y1, KCNJ16, BBOX1, CLGN, SCGB2A2, LIMCH1, EIF5B, LUM, PCOLCE2, AQP3, MT1F, TM4SF1, MT1H, CHGB, BIN1, CRIP1, MT1G, GOLIM4, SPINK1, EMX2, MTCL1, AKAP8L, LIMA1, IFI35, BRD4,
ABCB1, PCNA, TACSTD2, PCK1, CRYAB, TYRP1, PLPP3, MYO6, RND3, GBA1LP, ALDOB, SERPINB8, FBLN2, LAMA5, PRAME, SERPINB5, RPN2, FEZ2, MT1HL1, DAB2, ZNF148, MAF, KLK7, ZNF395, PXDC1,
SMAD3, ATP6AP1, CREM, KRT20, ATF3, FABP1, KCNE4, TSPAN12, CEBPA, DKK1, PSMB4, BIRC2, EFNB2, ADGRG6, MAN2A1, LRP2, MX1, COL11A1, ACD, SELE, TPPP3, CDKN1A, SPOCK1, SLC30A1, SLC16A6,
SRGN, MAGEA3, COBLL1, IFIT3, AQP1, ENPEP, ATP6V1G1, H1-2, GFAP, DPEP1, CLEC3B, CD320, FAM107A, PLAAT3, ACE2, STX3, TENT5A, BANP, PHACTR2, CDR2L, SCRG1, H2BC5, HSD17B14, IFI44, NFATC3,
SQSTM1, CLDN3, TKTL1, NEU1, VEGFC, CUTA, PGF, HSPA1A, DPP4, ABAT, CTSV, PODXL, ISG15, FST, MT1X, GBA3, IFI27, ANKRD11, ARPC4, ARMCX6, FARP1, C21orf91, KLK10, HOPX, AAMDC,
GOLGA2, RAB13, XPNPEP2, WIPI1, MXI1, CLC, FOXF1, S100P, UQCRQ, ZDHHC11, CTSA, GRAMD2B, ANK2, MELK, SEMA6A, KLK6, QPCT, ASMTL, RHOBTB1, FCGBP, P4HA2, AIFM1, SOCS1, EVA1B, S100A7,
SLC39A14, GDF15, PPA1, MAP1LC3B, MAP9, AGT, CHGA, BDH2, SLIT2, RCAN1, LIPG, ATF5, CASP10, S100A8, CSRP2, SNHG32, RYBP, MAGEA1, PI3, VTCN1, TGFBR3, LGR5, CHRD, CTSZ, GNG5,
GRN, TTLL7, DOCK9, EPB41L3, MOSPD1, MCUR1, DAAM1, FAM50A, FSTL3, EFEMP1, PAGE1, DEFA5, NUDT9, BHMT2, LGALS1, GULP1, KANK1, ABCC4, CD44, PTP4A3, MAST4, GARS1, TIMP3, DNAJB2, TNIP1,
RBM47, LAMC1, CFAP298, LY6E, PERP, EPB41L1, CRABP2, ITGAV, AMOTL2, LRRC17, FOLR1, MPRIP, ASPA, CLTB, KCNJ15, NT5E, DNAJC1, MITF, LYPD1, NXN, POU2F2, BTG1, NTM, HTATIP2, TRPS1

Decreased expression (250):
CXCL9, EIF5A, PRKCB, CCNB1, SERPINB9, CHP1, IKZF1, GZMK, SERPINF1, CSTA, XIC, SERPINA1, HLA-DQA1, GZMA, CCL5, SRSF1, EREG, LSM5, ALDH1A1, LGALS13, NFKBIE, AQP9, SERPINA3, GLUL, IGSF6,
CXCL10, OPN3, WFDC2, SELL, TGM2, FYB1, PEG3, CXCL13, F3, CLEC7A, TLR2, APOC1, FGR, NPIPB3, ADGRG2, TSPYL5, STK10, MMP12, ADORA2B, CES1, RARRES1, RAD23B, GAS1, ITGAM, SRD5A1,
SIRT3, CD2, KRT19, PNMA2, MMP9, ITPR1, IQGAP2, NCKAP1L, LCK, BEX1, EPAS1, LYZ, CCL4, FGG, FGL2, SOD2, ARPP19, ITM2A, DAPK1, CD48, KMO, PADI2, NUDT11, HNRNPH1, HIPK1,
AP1S2, CD8A, TARBP1, KRT8, CD52, TRA2A, IKBKE, CD3D, NCF2, H2AZ2, PLEK, PDE4B, CCL19, LARS1, RASGRP1, PER2, GIMAP5, DPYD, TCF7, PPP4R3A, DMXL2, PRKDC, FCN1, CLMN, SCAMP1,
IL2RB, LTA4H, ALDH2, PTPRE, SIAH1, RDX, IL32, CEP15, SH3BGRL, MS4A1, CCK, OIP5, PRF1, SFRP4, CD36, LYN, CMAHP, TRIB2, CD14, STEAP1, BLTP2, HLA-DPA1, NFE2L3, PPP1R1A, BPIFA1,
NETO2, SMC1A, FMO2, RNF130, LCP2, IL2RG, CAV1, CHI3L1, DENND2D, ID1, COCH, CYBB, GZMB, AZIN1, ITGA10, CRYBG1, NPTX2, PRKAR2B, G3BP1, CXCL12, ALDH5A1, CHIT1, TMEM164, MUC4, DHRS3,
CILP, FKBP1B, DUSP1, NLRP2, IPO5, TLR4, ARHGAP26, SFTPD, DLK1, SLAMF7, ECT2, EGR2, CXCR4, MPHOSPH8, OLFM1, PHLDA2, COPS7A, CTSH, GNA14, PDZD2, GZMH, KAT7, C1QA, LDB2, SLC7A7,
PGD, CA2, MCM4, NRGN, CTNNB1, DBF4, SNX10, ALDH3A2, ATG7, XYLT1, GNA13, TCEAL2, SCD, SVIL, TMX1, MDFIC, SLC5A6, JARID2, C1QB, RIPOR2, DAZAP2, SLC35G2, MIA, MTERF3, ALDH3A1,
NCK1, STEAP3, ADH5, ATP1A1, CARD8, CELF2, GSTA4, MARCKS, ITIH2, BCL11B, R3HDM2, ITGA4, EDEM3, MYD88, TMEM158, NANOG, KPNA4, ATP2A2, KCNJ2, CHRDL1, SFTPC, LMNB1, HP, FDX1, RHOH,
PTPN22, OCRL, HNRNPA3, GNLY, APOBEC3A, C4BPA, CHST1, FGA, DHCR24, SCO2, ANO3, TAGLN2, PON3, PTGER3, TLCD3A, ADH1B, MIS18BP1, CDH3, ISOC1, BCL2A1, AIM2, HIPK3, FCGR2A, ARF6, FCGRT

Gene set: SCN4B
sodium channel, voltage gated, type IV beta subunit. The protein encoded by this gene is one of several sodium channel beta subunits. These subunits interact with voltage-gated alpha subunits to change sodium channel kinetics. The encoded transmembrane protein forms interchain disulfide bonds with SCN2A. Defects in this gene are a cause of long QT syndrome type 10 (LQT10). Three protein-coding and one non-coding transcript variant have been found for this gene.[provided by RefSeq, Mar 2009] (NCBI Entrez Gene Database, 6330)
Link: https://ncbi.nlm.nih.gov/gene/6330
